Gene list: CPC001 VCAP 6H-ag 494-10.0
Species: Homo sapiens
Database: Enrichr library LINCS L1000 Chem Pert
Set type: genes differentially expressed after treatment with a drug or compound
Resource: https://clue.io/

Up-regulated or higher (4):
COCH CREB3L1 NOTCH1 SYK

Down-regulated or lower (2):
RMC1, TAF6
